Set: Light Ltβr Self-Renewal Hematopoietic GSE141206 1
Species: Mus musculus
Database: Enrichr library RNAseq Automatic GEO Signatures Mouse
Study: GSE141206
Set type: genes differentially expressed between conditions of a GEO RNA-seq study

Up-regulated or higher (250):
Adam8, Adgre1, Aldoa, Alox5, Alpk2, Anxa2, Aprt, Arl5a, Asns, Asnsd1, Atp5f1e, Bax, Bbc3, Bhlhe40, Bmp2k, Bnip3, Bsg, Bst2, Cacna1f, Capza1-ps1, Ccng1, Cd53, Cd55, Cd63, Cd79a,
Cdkn1a, Cish, Ckm, Clu, Cma1, Col5a1, Cox4i1, Cox6b1, Cox7a2l, Cox8a, Csf2rb, Csf2rb2, Cst7, Cyp11a1, Dcaf8l, Dhrs3, Dynlt1b, Eef1a1, Eef1b2, Eef1d, Eef1g, Egln1, Eif3f, Eif3h, Eif4ebp1,
Emilin2, Enah, Eno1, Eno1b, Ero1a, F10, F13a1, F2r, Fads1, Fam162a, Fau, Fcer1g, Fcgr3, Fdps, Fth1, Ftl1, Gapdh, Gm10163, Gm10275, Gm10288, GM11518, Gm12918, Gm13394, Gm13841, Gm15427,
Gm15459, Gm15500, Gm15772, Gm4366, Gm7536, Gm8210, Gm8355, Gm9843, Gpi1, Gpx4, Greb1, Grina, Gstp1, Hba-a1, Higd1a, Hmga1b, Hmox1, Hspe1, Ifitm1, Ifitm2, Ifitm3, Irag1, Lamp1, Ldha, Lgals1,
Lmna, Ltbp4, Ly6e, Mgst2, Mif, Msmo1, Mt1, Mt2, Mvb12a, Ndufa6, Nfil3, Nhp2, P4hb, Pcna-ps2, Pfkp, Pgam1, Pgk1, Pik3c2g, Pim1, Pkm, Plac8, Plek, Plp2, Prdx5, Prelid1,
Prkn, Rab44, Rack1, Rhox5, Rnf130, RP23-179K7.3, RP24-560O24.2, Rpl10-ps3, Rpl10a, Rpl10a-ps1, Rpl11, Rpl12, Rpl13, Rpl13a, Rpl14, Rpl15, Rpl17, Rpl18, Rpl18a, Rpl19, Rpl22l1, Rpl23, Rpl23a, Rpl23a-ps3, Rpl24,
Rpl27, Rpl27a, Rpl27rt, Rpl28, Rpl28-ps1, Rpl29, Rpl3-ps1, Rpl30, Rpl31, Rpl32, Rpl34, Rpl34-ps1, Rpl35, Rpl35a, Rpl35rt, Rpl36, Rpl36a-ps2, Rpl36al, Rpl36a, Rpl37, Rpl37a, Rpl37rt, Rpl38, Rpl39, Rpl39-ps1, Rpl4,
Rpl41, Rpl6, Rpl7, Rpl7a, Rpl8, Rpl9, Rplp0, Rplp1, Rplp2, Rps10, Rps11, Rps12-ps3, Rps13, Rps14, Rps15, Rps15a, Rps15a-ps8, Rps16, Rps17, Rps18, Rps18-ps5, Rps18-ps6, Rps19, Rps2-ps10, Rps20,
Rps21, Rps23, Rps23-ps1, Rps24, Rps25, Rps25-ps1, Rps26, Rps27, Rps27a, Rps27a-ps3, Rps28, Rps29, Rps3, Rps3a2, Rps3a3, Rps4x, Rps5, Rps7-ps3, Rps8, Rps9, Rpsa, Rpsa-ps10, S100a10, Sat1, Scamp5,
Sec61g, Sgip1, Spp1, Slc25a1, Slc25a39, Slc2a1, Slc2a3, Slc38a6, Slc3a2, Slc7a5, Sos2, Sqstm1, Tgm2, Tmsb4x, Tnfrsf9, Tomm20, Tpi1, Tpt1, Trgc1, Trgc2, Trgc4, Uba52, Ubxn1, Zfas1

Down-regulated or lower (250):
Ptpn7 Vill Ikzf1 Lgals9 Jcad Spata13 Ppic Etv6 Arap1 Ripor2 Vldlr Parp14 Tsc22d1 Srcap Eng Itsn2 Irf1 Jak1 Ankrd11 mt-Nd4l Tfr2 Ago1 Cd1d1 Traf3 Map4k2
Slc6a6 Zfp36 Ly6c2 Apobec3 H2-K1 Adgrg1 Arid1b Eif4g2 Nadk Gcnt2 Syk Coro7 Agap2 Fosb Hspa1a Plxnb2 Git2 H2-Aa Matk Tnik Lcn2 Plppr3 Igtp Igkc Selenop
Tjp1 Tapt1 Rhob Hp Gm28437 Os9 Lmo2 Map4k4 Plxnc1 Cd34 H2-Ab1 Iqgap2 Igkv1-122 Gvin3 Gtf2i Mvb12b Slc22a3 Hmgn2 Ctdsp2 Slc28a2 Chil3 Coro2a Csf3r Pogk Ripk3
Lrrfip1 Arhgap4 mt-Atp8 Usp1 Flot2 Anxa1 Tbc1d2b Stard10 Cd74 Phactr2 Srek1 Gimap6 Mprip Snx30 Dst Capn5 Atp13a2 Gm20605 Aff3 Ca2 Gm45234 Clec12a Bscl2 Gm10052 H2-Q4
Dusp2 Spn Arhgef18 Ankrd13a Tab2 Smap2 Adcy6 Prss34 mt-Nd4 Alpk1 Adcy7 Rgs1 Stat1 Rassf4 Gm10123 Sash3 Egr1 Shisa5 Atp6v0a2 Pkd1 Ctse Jun Plcb2 Ifi203 Elane
Grb10 Klhl6 Itga6 Kit Ly6a Foxred2 Ssbp2 App Ccar1 Csgalnact1 Ahcy Sp110 Csf2ra Ddx5 Ighm Slc14a1 Cdc42ep3 Atrx Anks1 Exoc2 Ighv1-82 Mndal Gstm1 Cdan1 Epb41l4b
Prpf4b Irgm1 Prkd3 Parp9 Ngp Tgfbr3 Madd Carmil2 Tgtp2 Cd27 Camp Igsf6 Afap1l1 H2-Eb1 Dab2ip Nlrc5 Pbx1 Lyz2 Tie1 mt-Nd2 S100a9 Gvin4 Apoe Aqp1 Dusp1
Mpl Pds5a Atp2a2 Znrf1 Bptf Hspa1b Rhot2 Parp1 Myb Adgrl4 Wdr13 Nr2c2 Uba7 Bcl11a Nfkbiz Igha Mecom mt-Nd1 Pear1 Rgp1 Zfp36l2 Mpeg1 Arl6ip1 Cd93 Hlf
Cybb Cntrl Angpt1 Eif2s3y Cpq mt-Nd5 Akap13 Mfsd2b Wdr90 Flna Ncoa2 Nup210 Nt5dc2 Ltf Mef2c Rnf144a Fos Gnb4 Cd81 S100a8 Ptprc Meis1 Txlna Fcnb Fn1
Dek Nwd1 Cul9 Smg1 Ago3 Zeb2 mt-Cytb Col16a1 Dnmt1 Hdac1 Ivd Clip1 Mpo Dhx15 Baz1b Lgals3bp Grk3 Ctsg Erbin Adamts10 Gnptab Morc3 Ckap4 AC149090.1 Mettl1
